Gene set: Isoreserpine
Species: Homo sapiens
Database: Enrichr library LINCS L1000 Chem Pert Consensus Sigs
Set type: genes differentially expressed after treatment with a drug or compound
Resource: https://maayanlab.cloud/sigcom-lincs/#/Download

Up-regulated or higher (245):
PERP, A2M, TMEM204, TDRD12, FOXD1, NID1, NRP1, MAN1A1, ARHGAP5, MUC5B, CHST15, UGT2B28, COL6A2, PCSK1, PCSK6, ADH1C, SRGN, HSD17B2, NNMT, LMO2, ANPEP, POLR2I, CLCA1, SASH1, TNFRSF21,
CYP2C8, FLT1, CLIC4, MUC2, OLFM1, OXA1L, CPT1A, GC, VWF, ANKRD28, NT5DC2, MMD, KRT23, MLXIP, EDEM1, SERPINA1, ITGA6, PRKAR2B, MME, MDFIC, TPBG, CEP68, SPINK4, ITIH3, P2RX5,
COPS7A, AHNAK, C6, GDF15, CD34, RAP1GAP2, OLA1, ADH1A, CAMK2N1, MYO1B, HERPUD1, STRAP, LETMD1, AADAC, SKAP2, MPZL2, ITGA4, MARCKS, CD36, ENG, MAP7, REPIN1, CD14, FN1, TPD52L1,
ITGB3, WNT5A, PYCARD, CD40, AHR, LZTFL1, SHB, TGM2, PTPRN2, AKR1C3, CBFA2T3, PXDN, TM9SF3, PDGFD, KRT18, ITPRID2, SLC2A10, SDC2, SPRED2, MAP2K5, CAST, EPS8, SPON2, TFPI, CDH5,
PLXNC1, HTATIP2, SMAGP, ARHGAP29, RFTN1, EEF1A2, F2RL1, CDO1, SEC14L1, ABCC3, ABLIM1, CRP, DPYD, WASHC4, ECPAS, PLSCR3, TCTA, RPS6KA2, AKR1C2, AKR1B10, ZIC1, BAG3, ELOVL2, TMT1A, MTUS1,
GSDMB, SOD2, TFF1, F12, RARRES1, ASAP2, FABP4, UGT2B4, XYLT1, FXYD5, PCNT, TIMP3, CLDN5, FGF13, BASP1, MKNK1, PTPN3, YBX3, ANXA4, TCF7, ALDH1A2, LGALS4, ANXA1, RTN4, SLC38A2,
NPTX2, MAP3K5, NID2, PSD3, HSPA1A, ARHGAP32, HSD11B1, MED13L, TRIM2, ITGA5, DKK1, BCR, CASP7, TSPAN7, AKR1C1, CA2, LXN, EIF5, HMG20B, GPX2, LAMB1, ACTN1, PXMP2, FKBP1B, SEH1L,
LDB2, TDO2, HMGCS2, CDC25B, CEMIP, TFR2, MKNK2, AZGP1, LGALS1, QPCT, ANG, SLC7A11, AGTR1, LASP1, TNFRSF11B, PCOLCE, CYP2C18, CYP3A7, SPTBN1, TUBB6, SERPINA3, TFAP2A, UGT2B15, RAPGEF5, ALDH1A1,
ITIH1, RGCC, DHRS3, CPS1, GNG11, KCNJ2, PLA2G2A, TBX3, FASN, LAMA4, PON2, TGFBI, CHST1, ARPP21, PALMD, IGF2BP3, IKZF1, DEPP1, FAM3C, EMP1, AQP9, HLA-DQA1, PROM1, GPA33, OPN3,
SHC1, GNAQ, COG5, MGLL, GABRP, CLMN, TCIM, LYZ, FCGBP, PLXND1, MET, TBC1D9, BLNK, SERPINF1, STK10, CLCN3, ASPH, MYO5C, PLIN2, NT5E

Down-regulated or lower (246):
ACE2, ACSF2, ACTG2, ADI1, ADO, AFP, AK4, AKIRIN1, ALDOA, ALOX5AP, AMDHD2, AMIGO2, ANK2, ANKRD1, ARL4A, ASCL1, AZU1, BAG2, BBX, BCAT1, BCHE, BHLHE41, BMPR1A, BST2, BTG2,
BTG3, C1GALT1, C7, CALB1, CCL4, CCL5, CCN3, CD9, CDA, CDH2, CEACAM6, CHAC1, CHD7, CHEK1, CHST11, CKB, CLEC2D, CLGN, CNN1, COL11A1, COL14A1, COL4A3, COL4A5, COL4A6, COL9A2,
COMP, CREB1, CRYAB, CSRP1, CST7, CTH, CTSG, CTSV, CXCL3, CYP11A1, CYP1B1, CYP4B1, DDR2, DEFA4, DNAJB1, DNASE2, DYNC1LI2, E2F2, EDNRA, EFNB2, EGR2, EIF1AY, ENC1, ENO2, EPN2,
ESF1, EVI2A, EYA2, FABP6, FAM162A, FASTKD3, FBXL12, FEZ1, FKBP14, FOLR1, FOSL2, FRZB, FUT8, GAS1, GCH1, GGT1, GPM6B, GPR183, GPR65, GRIA2, GRWD1, GTPBP8, HACL2, HAS2, HBEGF,
HDAC9, HERC5, HERC6, HMGN3, HOMER1, HS3ST1, HSPB8, ID4, IFI27, IFI44, IFI44L, IFI6, IFIT1, IFIT2, IFIT3, IFIT5, IFITM1, IL16, IL18, IL6, INAVA, ISG15, JAG1, JMJD6, KCNJ16,
KIF5C, KIN, KRT7, LAMB3, LAPTM4B, LGALS3BP, LGR4, LIF, LMOD1, LPCAT1, LRRC8D, LYPD1, MAGEA11, MAGT1, MATN2, MBP, MCOLN1, MEF2C, MEIS1, MEIS2, MGAM, MS4A3, MTF2, MX1, MX2,
MXI1, MXRA5, MXRA7, MYCBP, MYH11, MYL9, NAP1L3, NCBP2, NDRG1, NDUFB2, NFKB2, NR4A2, NREP, NSG1, NUDT15, NXPE3, OAS1, OAS2, OASL, OGN, ORC6, P3H2, PBX1, PCOLCE2, PCP4,
PDLIM1, PEBP1, PFKFB3, PFKP, PGAM1, PGK1, PIK3R1, PKM, PLEKHB1, PLN, PLTP, PNMA8A, POLR3K, PPIG, PRELP, PTGER4, PTH2R, PTHLH, PTN, PTPRC, PUS3, QPRT, RAD51C, RBM34, RBP1,
RPS26, RSAD2, SAMD9, SAMSN1, SCPEP1, SEMA3B, SEMA4C, SERPINI1, SFRP4, SHCBP1, SLC37A4, SLC39A4, SLC6A8, SMCO4, SNAPC1, SOAT1, SPIN1, SSR1, SSR4, SULT1C2, SYT11, TCEAL2, TECR, TENT5A, TIPIN,
TMEM87A, TNFSF10, TNFSF13, TNIK, TOR1AIP1, TOX, TPSAB1, TPSB2, TRAF4, TREM1, TRIM38, TSPAN8, UBE2D1, USP18, VLDLR, WT1, XAF1, ZNF136, ZNF331, ZNF430, ZNF432
